AE-54-BN96_1uM
Homo sapiens, Harmonizome dataset NIBR DRUG-seq U2OS MoA Box Gene Expression Profiles

Dose=1uM, 8-Ethyl-2-(methylthio)pyrido[2,3-d]pyrimidin-7(8H)-one, CDK Inhibitors targeting CCND2, CCND3 (Novartis, 10560946)

Link: https://pubchem.ncbi.nlm.nih.gov/compound/10560946
Set type: drug perturbation
Association: gene-drug perturbation associations by differential expression of gene following drug perturbation
Measurement: gene expression by RNA-seq

Increased expression (52):
- RPS14 (ribosomal protein S14)
- RPL38 (ribosomal protein L38)
- RPS27 (ribosomal protein S27)
- RPL37 (ribosomal protein L37)
- C19orf33 (chromosome 19 open reading frame 33)
- RPLP2 (ribosomal protein lateral stalk subunit P2)
- RPS29 (ribosomal protein S29)
- RPS21 (ribosomal protein S21)
- ROMO1 (reactive oxygen species modulator 1)
- MTLN (mitoregulin)
- NDUFA9 (NADH:ubiquinone oxidoreductase subunit A9)
- RPL36 (ribosomal protein L36)
- ATOX1 (antioxidant 1 copper chaperone)
- COX6B1 (cytochrome c oxidase subunit 6B1)
- RPL37A (ribosomal protein L37a)
- COX8A (cytochrome c oxidase subunit 8A)
- NDUFA3 (NADH:ubiquinone oxidoreductase subunit A3)
- UBB (ubiquitin B)
- UQCR11 (ubiquinol-cytochrome c reductase, complex III subunit XI)
- RPL35 (ribosomal protein L35)
- S100A2 (S100 calcium binding protein A2)
- RPS15A (ribosomal protein S15a)
- COX5B (cytochrome c oxidase subunit 5B)
- ELOB (elongin B)
- RPS19 (ribosomal protein S19)
- HSPA8 (heat shock protein family A (Hsp70) member 8)
- UBC (ubiquitin C)
- RPL32 (ribosomal protein L32)
- NDUFA11 (NADH:ubiquinone oxidoreductase subunit A11)
- RPL39 (ribosomal protein L39)
- SSR4 (signal sequence receptor subunit 4)
- OST4 (oligosaccharyltransferase complex subunit 4, non-catalytic)
- RPS15 (ribosomal protein S15)
- MT1E (metallothionein 1E)
- NAA38 (N-alpha-acetyltransferase 38, NatC auxiliary subunit)
- TMEM258 (transmembrane protein 258)
- MRPL14 (mitochondrial ribosomal protein L14)
- RPL18 (ribosomal protein L18)
- CRYM (crystallin mu)
- CISD3 (CDGSH iron sulfur domain 3)
- PIH1D1 (PIH1 domain containing 1)
- RPS3 (ribosomal protein S3)
- ATP5F1E (ATP synthase F1 subunit epsilon)
- UQCR10 (ubiquinol-cytochrome c reductase, complex III subunit X)
- NDUFB7 (NADH:ubiquinone oxidoreductase subunit B7)
- RPL35A (ribosomal protein L35a)
- RPS10 (ribosomal protein S10)
- RPL18A (ribosomal protein L18a)
- FES (FES proto-oncogene, tyrosine kinase)
- ZNF90 (zinc finger protein 90)
- MRPL52 (mitochondrial ribosomal protein L52)
- RPL31 (ribosomal protein L31)

Decreased expression (5):
- TDP1 (tyrosyl-DNA phosphodiesterase 1)
- EIF1 (eukaryotic translation initiation factor 1)
- SLC20A1 (solute carrier family 20 member 1)
- COPA (coat protein complex I subunit alpha)
- GNAS (GNAS complex locus)
